Gene set: MBNL2
Species: Homo sapiens
Database: Enrichr library LINCS L1000 CRISPR KO Consensus Sigs
Set type: genes differentially expressed after knockdown, knockout, mutation or overexpression of the named gene
Resource: https://maayanlab.cloud/sigcom-lincs/#/Download

Up-regulated or higher (246):
ABAT, ABCB1, ABCC4, ACAN, ACSM3, ADCY1, ADD3, ADGRA3, AFP, AKAP7, AKR7A2, AKR7A3, AMACR, ANXA6, AOC1, APOBEC3B, ASB13, ASRGL1, ATP6V1D, ATP8A1, BPHL, CBX3, CCL5, CCNA1, CCND2,
CCNI, CD2, CD320, CD3D, CD8A, CDC20, CDCA4, CDH1, CDH17, CDKN1B, CDX2, CEBPA, CEMIP, CHIC2, CIT, CKB, CKS2, CLCA1, CLDN3, CLEC11A, COG2, COMMD8, COPS4, CRYL1, CSPG5,
CTH, CXCL14, CYFIP2, DACH1, DCK, DCXR, DDAH1, DEAF1, DEFA5, DEFA6, DEGS1, DHCR7, DIRAS3, DLGAP5, DLK1, DNAJC12, DNMT3A, DNMT3B, EAF2, ECI2, EIF4E, EMX2, ESD, ESR1, FABP1,
FAM162A, FGFR3, FKBP3, FST, GCAT, GDF3, GFAP, GGH, GLB1, GLB1L2, GLDC, GPA33, GPN1, GSS, GSTM3, HAL, HBD, HBS1L, HEPH, HERPUD1, HLA-DQB1, HMGB3, HMGN4, HS2ST1, HSD17B8,
HTRA1, ICA1, IPO13, IRX5, KBTBD11, KCNJ16, KIF1A, KLF10, LAGE3, LDOC1, LEFTY1, LMNB1, LRP4, LRRC19, LSM2, LSM5, LTBP1, LXN, LYRM4, MAD2L1, MAMLD1, MAP2K6, MAP7, MCM6, MED7,
MEP1A, METRN, METTL9, MFAP3L, MICAL2, MLF1, MLLT3, MT3, MUC2, MXRA7, MYB, NAT2, NEFH, NEFM, NELL1, NFE2, NINJ2, NIPSNAP2, NME4, NMU, NOX1, NPC2, NPM3, NPTX1, NPY,
NRGN, NSG1, NSL1, NVL, OSBPL8, P3H4, PAK1, PAQR3, PBLD, PCCA, PCP4, PCSK1N, PCYOX1L, PECR, PF4, PHACTR1, PKM, PLGRKT, PNMA8A, POMZP3, PPBP, PPM1B, PPM1H, PPP1R2, PPP3CB,
PROM1, PRPF4, PRUNE2, PSD3, PSPH, PTGS2, PTPRD, PTX3, PUF60, PXMP2, RAMP1, RAP1GAP2, RGS4, RNASE6, RNF43, RORA, RPA3, RPS4Y1, RRAS2, RUBCNL, RWDD2B, SATB2, SCG5, SEC23A, SERPINE2,
SERPINI1, SIGIRR, SIRT3, SIRT5, SLC15A2, SLC25A15, SLC26A3, SLC2A4RG, SLC35A3, SLC3A1, SLC47A1, SLCO4C1, SMC1A, SNCA, SPOCK1, SPRED2, SSX2IP, SYNGR3, TARP, TCEAL1, TENT5C, TFPI2, THYN1, TIMM22, TMEM158,
TMEM38B, TOB1, TSNAX, TSPYL4, TSPYL5, TTC19, TUBA1A, TXNDC9, UBB, UGT2A3, UGT2B17, VDAC3, VIL1, ZBTB10, ZCCHC10, ZDHHC14, ZDHHC4, ZG16, ZNF226, ZNF329, ZNF606

Down-regulated or lower (246):
ABLIM1, ACKR3, ACSL1, ADAM10, ADAMTS5, ADGRL2, ADH1B, ADIPOQ, ADIRF, ADM, AEBP1, AIM2, AKAP12, AKR1B10, AKR1C2, ALDH1A1, ALDH1A3, ALDH3A1, AMOTL2, ANO1, ANOS1, ANXA1, ANXA10, ANXA2, AOX1,
APOL1, ATF3, ATP6V1C1, AZGP1, BHLHE41, BHMT2, BIK, BMP2, C1QA, C1QB, C1R, C1S, C3, CANX, CAV1, CAV2, CCL2, CCL8, CCN2, CCND1, CD14, CD163, CD164, CD36, CD40,
CD55, CD93, CDC37, CDH5, CEACAM6, CES1, CFD, CFH, CHRDL1, CHST11, CHST15, CLEC2B, CLU, COL14A1, COL15A1, COL1A1, COL1A2, COL3A1, COL4A2, COPA, COXFA4L2, CP, CSRP2, CSTA, CTNNA1,
CXCL10, CXCL5, CYB5A, CYP1B1, CYP4B1, DAAM2, DAPK1, DCN, DEPP1, DMTF1, DNAJA3, DOCK9, DUSP5, ECM2, EFEMP1, EGFL6, EGR2, ELL2, EMCN, EMP1, EPB41L3, EPHA2, EZR, F13A1, FABP4,
FIS1, FLT1, FMO2, FN1, FOSB, FRY, FXYD3, G0S2, GATM, GBP1, GNAI1, GNG11, GOLGA8A, GPATCH8, GPNMB, GPR87, GPRC5A, GPX3, HHEX, HK2, HNMT, HP, HPGD, HSPA1A, HSPB8,
IFI16, IFI27, IGF2R, IL1RN, INSR, IRS1, IRS2, ITGA6, ITIH5, JAK1, KLF6, KLK6, KRT13, KRT14, KRT17, KRT18, KRT23, KRT7, KYNU, L1CAM, LAMA2, LAMA4, LAMB3, LHFPL6, LIMCH1,
LPL, LRRC32, LUM, LY6D, MAFB, MAGEA3, MAGEA6, MEIS2, MGLL, MME, MMP1, MS4A4A, MSMB, MTUS1, MX2, MXI1, MYO1B, MYOF, NPIPA1, OGN, OGT, ORM1, PALMD, PCSK5, PDZD2,
PIAS1, PILRB, PLIN1, PMP22, PNISR, PNN, PODXL, POLD4, PPARG, PPFIA1, PPL, PPP1R3C, PRKCD, PSCA, PTGER4, RARRES2, RBMS1, RDX, RFTN1, RGCC, RGS5, RHOBTB3, RIN2, RNASE1, RPL10,
S100A2, S100A8, S100A9, S100P, SASH1, SCD5, SEMA3C, SERPINB2, SERPINB3, SERPINB4, SERPINB5, SERPINB9, SERPING1, SETD5, SH3BP4, SIK1, SLC6A14, SNAI2, SOD2, SOX4, SPRR3, SPTBN1, SRSF1, SSBP2, STAT6,
STOM, SULT1C2, TACSTD2, TCF12, TCIM, TCTA, TENT5A, TFAP2C, TGM2, THBD, TMEM100, TMEM176B, TMEM45A, TNFAIP2, TNFSF10, TTC17, UPK3B, VSIG4, VWF, ZDHHC6, ZHX2
